# CPC017 SKB 24H-l-750,667-10.0

Organism: Homo sapiens
Source: Enrichr library LINCS L1000 Chem Pert
Set type: genes differentially expressed after treatment with a drug or compound
Resource: https://clue.io/

Up-regulated or higher (106):
- ACD (ACD shelterin complex subunit and telomerase recruitment factor)
- ADAMTS8 (ADAM metallopeptidase with thrombospondin type 1 motif 8)
- AKR1A1 (aldo-keto reductase family 1 member A1)
- ALG8 (ALG8 alpha-1,3-glucosyltransferase)
- ANAPC5 (anaphase promoting complex subunit 5)
- AOX1 (aldehyde oxidase 1)
- ARHGAP28 (Rho GTPase activating protein 28)
- ARSD (arylsulfatase D)
- ATP2C1 (ATPase secretory pathway Ca2+ transporting 1)
- BCKDHB (branched chain keto acid dehydrogenase E1 subunit beta)
- BIN3-IT1 (BIN3 intronic transcript 1)
- BRD3OS (BRD3 opposite strand)
- CAST (calpastatin)
- CD4 (CD4 molecule)
- CEP57 (centrosomal protein 57)
- COCH (cochlin)
- CYP2R1 (cytochrome P450 family 2 subfamily R member 1)
- DDX60 (DExD/H-box helicase 60)
- DSN1 (DSN1 component of MIS12 kinetochore complex)
- DTNA (dystrobrevin alpha)
- DUSP11 (dual specificity phosphatase 11)
- EPHX2 (epoxide hydrolase 2)
- FGFR3 (fibroblast growth factor receptor 3)
- FN1 (fibronectin 1)
- H2BC8 (H2B clustered histone 8)
- HAVCR1 (hepatitis A virus cellular receptor 1)
- HNRNPH2 (heterogeneous nuclear ribonucleoprotein H2)
- HSPA13 (heat shock protein family A (Hsp70) member 13)
- HSPA1A (heat shock protein family A (Hsp70) member 1A)
- HTR5A (5-hydroxytryptamine receptor 5A)
- HUS1 (HUS1 checkpoint clamp component)
- IER3 (immediate early response 3)
- IMPG1 (interphotoreceptor matrix proteoglycan 1)
- INO80B (INO80 complex subunit B)
- IPO4 (importin 4)
- IREB2 (iron responsive element binding protein 2)
- ITGA2B (integrin subunit alpha 2b)
- ITGB5 (integrin subunit beta 5)
- ITIH3 (inter-alpha-trypsin inhibitor heavy chain 3)
- KCND3 (potassium voltage-gated channel subfamily D member 3)
- KCNK15 (potassium two pore domain channel subfamily K member 15)
- KCNK7 (potassium two pore domain channel subfamily K member 7)
- KCNQ1 (potassium voltage-gated channel subfamily Q member 1)
- KCNQ2 (potassium voltage-gated channel subfamily Q member 2)
- KCNS1 (potassium voltage-gated channel modifier subfamily S member 1)
- KCNS3 (potassium voltage-gated channel modifier subfamily S member 3)
- KDM4A (lysine demethylase 4A)
- KDM4B (lysine demethylase 4B)
- KERA (keratocan)
- KLK8 (kallikrein related peptidase 8)
- KPNA6 (karyopherin subunit alpha 6)
- LAMP2 (lysosome associated membrane protein 2)
- LAX1 (lymphocyte transmembrane adaptor 1)
- LDLRAP1 (low density lipoprotein receptor adaptor protein 1)
- LOC339290
- MARS1 (methionyl-tRNA synthetase 1)
- MSX1 (msh homeobox 1)
- NCAM1 (neural cell adhesion molecule 1)
- NPAS2 (neuronal PAS domain protein 2)
- NPEPL1 (aminopeptidase like 1)
- NPTN (neuroplastin)
- NQO2 (N-ribosyldihydronicotinamide:quinone dehydrogenase 2)
- NRG1 (neuregulin 1)
- OMG (oligodendrocyte myelin glycoprotein)
- OSBPL7 (oxysterol binding protein like 7)
- PEA15 (proliferation and apoptosis adaptor protein 15)
- PGGT1B (protein geranylgeranyltransferase type I subunit beta)
- PLSCR2 (phospholipid scramblase 2)
- PLXDC1 (plexin domain containing 1)
- PLXNA1 (plexin A1)
- PODNL1 (podocan like 1)
- PODXL (podocalyxin like)
- PPP6R1 (protein phosphatase 6 regulatory subunit 1)
- PRDM2 (PR/SET domain 2)
- PRNP (prion protein (Kanno blood group))
- PRPF18 (pre-mRNA processing factor 18)
- PSEN1 (presenilin 1)
- PSORS1C2 (psoriasis susceptibility 1 candidate 2)
- PTPN21 (protein tyrosine phosphatase non-receptor type 21)
- REEP4 (receptor accessory protein 4)
- RFPL2 (ret finger protein like 2)
- RHOV (ras homolog family member V)
- RNASEH2A (ribonuclease H2 subunit A)
- RPA1 (replication protein A1)
- RREB1 (ras responsive element binding protein 1)
- RRP1B (ribosomal RNA processing 1B)
- SIKE1 (suppressor of IKBKE 1)
- SLC22A1 (solute carrier family 22 member 1)
- SLC29A1 (solute carrier family 29 member 1 (Augustine blood group))
- SLC30A10 (solute carrier family 30 member 10)
- SLC38A7 (solute carrier family 38 member 7)
- SLC3A2 (solute carrier family 3 member 2)
- SNAP25 (synaptosome associated protein 25)
- SPICE1 (spindle and centriole associated protein 1)
- SPIDR (scaffold protein involved in DNA repair)
- SPN (sialophorin)
- SSTR3 (somatostatin receptor 3)
- SYTL2 (synaptotagmin like 2)
- TBXA2R (thromboxane A2 receptor)
- TCF12 (transcription factor 12)
- TCP10L (t-complex 10 like)
- TCP10L3 (t-complex 10 like 3 (pseudogene))
- TMEM165 (transmembrane protein 165)
- UCP3 (uncoupling protein 3)
- ZNF365 (zinc finger protein 365)
- ZSWIM1 (zinc finger SWIM-type containing 1)

Down-regulated or lower (99):
EGLN2, CGREF1, ALOX5AP, RRN3, DNASE2, ZYX, DHRS2, ATXN7L1, CASKIN2, ZSCAN12, CLEC11A, AP1M2, SHB, GZMK, STIMATE, BLNK, ZNHIT6, DYNC2LI1, CCDC81, WDTC1, BARX2, ZMYM2, C6orf62, FOXG1, PNLIPRP2,
DHRS9, ZNF862, DENND4A, ABCF3, ZNF821, ATP5MG, CCDC25, CEP135, APOC4, PRRC2C, BRCA2, COX5A, RARB, RFX5, AIMP2, GCG, YJU2, H2AC11, CORO2B, LOC100134713, CRB1, BLOC1S1, ALDH4A1, FMO2, ZNHIT2,
PTK2B, CYTH1, MAPK9, AMIGO2, BZW1, ZNF79, ZNF83, C2orf72, BEX4, CACNB1, C1QBP, SLC13A4, ACYP2, CD53, BCR, G3BP2, ANKRD12, ASH1L, REX1BD, CEACAM5, CREBBP, DIDO1, STK10, CYP1A1, SSBP2,
C1QL1, CCHCR1, CASP2, FAM53B, CIB2, AP3D1, EMC8, CCL5, CASP1, ASGR2, H4C4, CALM1, CHRNG, TCERG1, CPNE3, GRB10, GLI2, CHD5, EIF3M, CHKB, NEDD4L, ZNF783, CSPG4, ASAP3
